Organism: Homo sapiens
Source: Enrichr library Sciplex Drug Perturbation Signatures 2025
Set type: genes differentially expressed after treatment with a drug or compound
Resource: https://jaspar.elixir.no/

Up-regulated or higher (499):
AAK1, ABCA3, ABCC4, ABHD18, ABHD3, ABL1, ACAP2, ACD, ACSL4, ACTR1A, ADAM10, ADCY7, ADD1, ADD2, ADGRE2, ADIPOR2, ADNP, AEBP2, AFDN, AFF1, AFG1L, AGAP1, AGK, AHCTF1, AHCYL1,
AHI1, AK1, AKAP8L, AKAP9, ALDH1A2, ALKBH5, AMFR, AMMECR1, AMOTL1, ANAPC10, ANK1, ANKMY2, ANKRD17, ANKRD36C, ANKS1A, ANTXR2, AP1B1, ARGLU1, ARHGAP21, ARHGAP35, ARHGEF2, ARID1A, ARIH1, ARL8B, ASCC1,
ATL2, ATP5F1C, ATP5MF, ATPAF1, ATXN3, BACH2, BAZ1A, BCR, BFAR, BICD1, BMAL2, BMS1, BPTF, BRD10, BTAF1, BTG1, CAMTA1, CAP1, CASP8AP2, CBFB, CC2D1A, CCDC142, CCDC88A, CDC25C, CDC42BPA,
CDCA2, CDCA8, CDCP1, CDK13, CDT1, CELF1, CENPB, CHAF1A, CHD4, CHIC2, CHPT1, CHST11, CKAP2L, CLASP1, CLASRP, CMC2, CNNM2, CNOT6, CNOT7, COG5, COG7, COMMD10, COPA, CORO1C, CPAP,
CPEB3, CPED1, CPSF4, CR1L, CRADD, CSNK1G2, DAPK1, DARS2, DBF4, DCAF6, DCTD, DCTN2, DDX52, DENND1A, DGCR8, DHCR24, DIAPH3, DIP2A, DLG1, DNAJC6, DNMT1, DOCK8, ECI1, EEIG2, EFL1,
EHBP1, EIF2B3, EIF3A, EIF4E, EIF4G3, ELAVL1, ELOVL6, ENO1, ENSA, EPB41L5, ERBIN, ERO1A, ETNK1, EXOC4, EXOC6B, EXOSC1, EZH1, FAM135A, FAM184A, FAM193A, FARS2, FASN, FBXL13, FBXO11, FBXO28,
FILIP1L, FKBP5, FLNB, FLNC, FNBP4, FNDC3B, FXYD5, G3BP2, GABRG3, GATAD2A, GDA, GHITM, GMPR, GNB1, GNE, GNPTAB, GSE1, GSK3B, GULP1, HAT1, HBG2, HDAC1, HELZ, HERC4, HIF1A,
HIPK2, HMGCR, HNRNPD, HSPA4, IARS1, IBTK, ICAM4, IGF2BP3, IL6ST, IMMP2L, INIP, IP6K1, ITGAV, JMJD6, KATNIP, KDM2A, KDM4B, KDM4C, KDM5A, KHDRBS1, KIF13B, KIF2A, KLF3, KMT2E, KPNA6,
LARP1, LARS1, LATS1, LCLAT1, LCORL, LMAN1, LONP1, LOXL2, LRP12, LRPPRC, LTBP1, MACO1, MACROD1, MAFG, MAGT1, MAML2, MAN2A1, MAP2K1, MAP3K14, MAP3K5, MAP4, MAP4K3, MAP4K5, MAPK1, MAPK14,
MARCHF1, MARCHF7, MASTL, MBNL1, MCMBP, MCTS1, MED13L, MED25, METAP1D, METTL16, MGRN1, MIGA2, MIPOL1, MKNK2, MLXIP, MON2, MROH1, MRPL4, MRPS18A, MTHFD1L, MTO1, MXI1, MYO18A, MYO18B, MYO1D,
MYO9A, MYO9B, MZF1, NAA15, NALF1, NAP1L1, NAP1L4, NASP, NBAS, NCAPD2, NCAPG2, NCOA1, NCOA6, NCOR2, NDC80, NECTIN2, NEDD4L, NEK1, NFE2L2, NFIA, NGLY1, NKTR, NONO, NR6A1, NSD3,
NSMAF, NSMCE2, NSRP1, NUDT4, NUP214, OAZ1, ODR4, OGDH, OLA1, OSBPL9, OSGEP, OXR1, P4HA1, PACSIN2, PAFAH1B2, PAN3, PARD3, PARVB, PCDH9, PCGF6, PCMT1, PCMTD1, PDIA5, PDLIM5, PDS5A,
PDSS2, PDXDC1, PGM3, PHF12, PHF8, PHGDH, PHIP, PHKA2, PICALM, PJA2, PKM, PLAUR, PLEC, PLIN3, PNN, POC1B, POLH, POLR3A, POLR3B, POU2F1, PPIG, PPIL2, PPM1E, PPME1, PPP1R10,
PPP3CC, PPP6R2, PPP6R3, PRIM2, PRKCA, PRKDC, PRKRIP1, PSMD13, PSMD5, PSME4, PTK2B, PTPN7, PUM2, PUS7L, PXDN, RAB27A, RABEP1, RANBP2, RAP1A, RAP1B, RBL1, RBM26, RCC1, RCSD1, RIOK3,
RNF19A, RNF213, RNF217, RNPS1, ROCK1, RPAIN, RPL14, RPS6KC1, RRM1, RRP1B, RTL10, RUSC2, SAMD4A, SAP130, SARS2, SBF2, SCAF8, SCD, SCFD2, SCN9A, SDHA, SEC31A, SEPTIN6, SERTAD2, SESN2,
SIK2, SIPA1L3, SKA2, SLAIN2, SLC10A7, SLC17A5, SLC22A23, SLC25A37, SLC2A13, SLC2A3, SLC30A9, SLC37A3, SLCO2B1, SMAP1, SMARCA5, SMC3, SMCHD1, SND1, SNRPA, SNRPA1, SNX25, SNX29, SPC24, SPIDR, SREBF2,
SRPK1, SRRM2, SSBP2, SSH1, SSR3, SSX2IP, ST3GAL2, STAU1, STIL, STK38, STK40, STXBP4, STXBP5, SUGP1, SUPT16H, SUPT5H, SWT1, SYNCRIP, TACC3, TAOK3, TBC1D22B, TBC1D23, TCEA1, TCF20, TCF25,
TDRD3, TET3, THRAP3, TIMM23B, TMEM120B, TMEM131, TMEM135, TMEM181, TMEM63B, TNIK, TNNT1, TOPBP1, TPM3, TPM4, TRAP1, TRIM33, TRIM66, TRIP11, TSC1, TSC22D4, TSPAN14, TTBK2, TTL, TUBA1B, TUBD1,
TUT4, TUT7, UBAP2, UBE2D2, UBE2G2, UBE2I, UBE2J2, UBE2L3, UBE3C, UBE4A, UBXN7, UEVLD, UIMC1, URI1, USP14, USP24, USP4, USP47, USP9X, UTP4, VPS53, VTI1A, WAC, WDR43, WDR82,
WNK1, WRN, XPO1, XPO5, YARS2, YWHAZ, ZBTB40, ZCCHC7, ZEB2, ZFAND3, ZFAND6, ZFYVE28, ZMYND8, ZNF106, ZNF195, ZNF277, ZNF429, ZNF451, ZNF589, ZNF638, ZNF714, ZNFX1, ZRANB3, ZSWIM6

Down-regulated or lower (500):
SLF2, SFXN5, AHNAK, NOL9, TBPL1, EIF4G1, GNGT1, IMMP1L, PALS1, TNFAIP8, POGZ, CANX, PIEZO1, RPS14, RBM14-RBM4, EGLN1, ELAPOR2, PDCD4, SMAD3, KIDINS220, PRKRA, SLC25A16, QSER1, DGCR2, ARID4B,
PSMA1, RHOH, ANKRD28, BCAS3, PPP2R5A, PPM1F, HUWE1, PFN1, CMC4, EPB41, CBX5, SORBS1, UBA6, SUCLG1, CAPNS1, SEH1L, NPAT, FAM171A1, ABCB8, TUBB, PLIN4, ANKS6, COMT, UBL4A, CHCHD3,
DPP8, CBFA2T3, SAMSN1, DDX46, INCENP, ABCC5, CD81, SNX14, ELP6, MYCBP2, DYRK1A, NUP98, RACK1, TAF1, GALNT5, TEX10, H1-2, TXNRD1, NCAPD3, H2BC15, FAM13B, RNF168, HLCS, IQGAP1, MSH2,
AP3B1, GNAQ, PDIA3, INTS7, KIF20B, RPS17, GAB2, HDLBP, KHSRP, BRAF, BRCA1, THOC2, TANGO2, GOLGB1, BAZ1B, CD55, WDR12, WDFY3, FTL, CKAP5, HOMER2, MDM2, SMYD3, MDN1, ZCCHC10,
SH2B3, CALN1, SEC11A, MYB, TANC2, TNKS2, CLIP1, TSR1, HSPB1, RAPGEF2, SLC39A11, PAICS, ZFYVE9, NEBL, JMJD1C, ZBTB20, MTDH, PRKAR2A, RPL7A, MMP12, DDX17, TFF1, DTNBP1, ZNF280B, UBE2B,
GAPDH, COASY, AOPEP, VPS72, ATAD3A, SLC2A1, RPS18, PPARGC1B, SYNRG, MICU1, LCOR, DHX57, SGMS1, RHOA, YTHDF3, FASTKD4, RBM15, ABHD5, SOX5, ATP5MJ, INPP5B, PRR11, NCALD, CPPED1, RPS3,
AMBRA1, YES1, WASF2, CENPF, THOC1, SMAD2, PPP2R2D, NLRP1, PHLPP1, WSB1, EIF4EBP2, MACF1, VGLL4, RORA, ETF1, ATP5MC3, SAE1, NMU, MAP3K2, USP48, ELOF1, SLC23A1, LMTK2, BUB1, SLCO1A2,
TOM1L1, FXR1, VEPH1, LTBP4, SUMF2, ANXA2, PKP4, HIP1, MNAT1, WDR45, ASCC2, RPS29, KIAA0319L, ARHGAP17, AFG2A, WWOX, HBA1, KMT2C, TFRC, CEP192, RAD54L, PTPN2, IFT25, PCNP, MKI67,
TMEM63A, TMED8, CCDC47, PCSK6, DHX37, RPL27A, NPHP4, SEPTIN11, MRPL20, EMC3, FLNA, GAPVD1, SUZ12, PTGES3, KANSL1, FBXO17, SLC25A12, CXXC5, EML2, BSG, PARK7, R3HDM2, URB1, ADGRV1, MYO3B,
MCM9, RHOBTB3, STAT5B, HMBOX1, RHBDD2, AKAP11, RBM6, VPS13D, TGOLN2, MAN1A1, ACBD6, FOXK1, GFOD1, RPL13A, KLHDC10, RHAG, PRKD3, ENTPD5, DCAF1, MACC1, GGA2, GART, TFCP2, GCC2, RPL4,
DNAJC10, SCLT1, ERGIC3, TNPO3, FMNL3, GALNT2, ZNF292, CTTN, DMTF1, RPS21, DRC8, MRRF, PLEKHM2, ZFPM2, FERMT3, UTRN, TCOF1, P2RX1, CTNNB1, DDHD2, RMND5B, POTEF, ESYT2, NCOA3, RPL9,
CD151, IFT88, CEP85, PPP1R9B, INTS9, TBCD, MYADM, ADGRE5, KAT2B, ATF7IP2, TNPO2, MCM4, PTTG1IP, UBE2R2, TTC28, RPL19, SLC6A8, KDM5B, RPSA, PHF19, GPC5, RPL12, CAPN2, SASH1, FAM133B,
VDAC2, DHDDS, EIF1, CCT3, WDR62, KCNK5, RCOR1, DNASE1, SLC16A1, RERE, MRTO4, VWA8, MEF2C, HM13, VIRMA, RUNX1, PUM1, PDIA6, TAC4, JUND, ANKIB1, EIF3I, DNAJC16, RPL7, LRRC8B,
ITCH, SETD2, CFLAR, RNASE1, ARB2A, PRDX2, RPLP0, YTHDC2, DHX30, ELOVL5, GCLC, MRPL13, ENKUR, STRN3, NDUFAF2, METTL15, LRBA, ENPP3, HBE1, SRSF4, ARMC8, TMBIM6, PAIP2, GATAD2B, TPX2,
MBD5, PAFAH1B1, YWHAE, CSNK2A2, ANKRD13C, SPPL2A, EMP3, UBR4, SIL1, YARS1, CNOT2, STAT5A, GLRX3, UBR2, MARCHF6, PCM1, RABGAP1L, PI4KB, CEP85L, PUDP, KIF21A, TOMM20, GPHN, ARFGEF1, SIPA1L1,
LIMD1, DDIT4, POLA1, HSPG2, CDC27, RIOK1, HNRNPU, TBC1D4, TCF12, DBF4B, ACTN4, RBM20, RAD51B, NDC1, MAN1A2, CRLF3, NRIP1, ADGRB3, SLC25A1, TAF15, BAZ2B, EPS15, OSBPL8, RPS6, HNRNPC,
PFDN1, LARS2, ECPAS, ST6GAL1, YWHAG, ZBTB38, RC3H1, RFC2, APBA2, RPL15, POM121C, RFX7, FRRS1, SPTBN1, DFFA, FBXL5, ACACA, IREB2, MTIF2, PPP1R12A, ILF3, GABRE, UNC13D, MYO19, RPN2,
PTPN12, RPL30, YLPM1, ANK3, MECP2, HADHA, GALNT15, ZZZ3, AGO1, LIN28B, RABEPK, FHIT, TENT2, PDLIM7, CCNI, EXOC2, EFCAB14, DNAJC7, CEP57, ENOSF1, RPLP1, LOC112694756, NSD1, SET, CAPRIN1,
FAM178B, WDR7, FOXRED2, PSME3IP1, MAST2, HIBADH, MTMR3, SMPD4, TBC1D5, NAA25, TLN1, UBR1, SON, PTMA, ATXN7L1, SLC25A33, MRPS27, HNRNPL, HIC2, FAM13A, IQGAP2, MUSK, PTPRS, SMARCC1, MAGI3,
LSM8, YWHAB, NFAT5, TBL1XR1, GYPE, ANO10, DIS3L, RAI1, NBEAL1, SOS1, CMBL, TJP1, PRKCB, XRCC5, ESYT1, BIN3, ST8SIA6, LNPEP, VTA1, TBCK, DIAPH1, PRR16, RPS5, DCHS2, SLC25A21

Set: K562 ABT-737 100NM 24H
